Organism: Homo sapiens
Source: Enrichr library LINCS L1000 CRISPR KO Consensus Sigs
Set type: genes differentially expressed after knockdown, knockout, mutation or overexpression of the named gene
Resource: https://maayanlab.cloud/sigcom-lincs/#/Download

Up-regulated or higher (245):
CTSB, MT1G, GPRC5A, CREG1, LY96, SMAD3, INAVA, WIPI1, ACP5, GPX3, FGG, CDK19, SIRPA, ISG20, VPS28, ASS1, THEMIS2, WNT5A, IL1B, CRYAB, ZMAT3, PEBP1, DIPK1A, CHI3L1, CAMK2N1,
SPARC, BDH1, ADD3, CTSS, ITGA5, RASSF2, TNFRSF21, SLC16A5, CFI, NUSAP1, ST6GAL1, TCIM, P3H4, LIPA, SEMA4D, NLRP2, NPDC1, SERPINE2, KCNJ16, SORL1, MARCKSL1, CDC25B, MGP, LGALS1, ACTG2,
ANXA4, SPINT1, LGALS4, HACD3, RPS4Y1, NHERF1, COL9A3, LIMA1, NEU1, CYP24A1, COL4A1, IFIT1, SERPINB6, TSPAN1, MMP1, AKR1B10, ASPM, TFF1, EFEMP1, PDZK1, SERPINA1, BLNK, IGSF3, NEDD9, SFRP1,
CTSA, CYTL1, VCAN, IFITM1, LY75, ADM, RBM47, SLC16A4, BIRC5, CDH1, CYBRD1, FXYD3, MUC13, ITPKB, PLIN3, CD99, GPNMB, TST, CDK1, LGALS3BP, SLC67A1, OAS1, CD9, HMMR, ADGRE5,
KIF20A, DKK3, KRT15, SCD, GSTP1, LXN, IGF2BP3, AZGP1, SCARB2, ID1, QPRT, MDK, ALDH5A1, ATP9A, GLRX, SCARB1, NME4, TRIM14, FGB, DKK1, POSTN, AURKA, AHSG, MKI67, CSGALNACT1,
ACTA2, EPCAM, CPS1, NTS, ASAH1, TPX2, PCLAF, KIF14, RPS6KA2, UXS1, TWSG1, CRYBG1, PTTG1, FN1, LTBP1, CA12, ABCC1, MX1, LAMB1, JPT1, IGLL1, VAMP8, SLC6A14, SSR4, BUB1,
SLC2A10, PYCARD, SLC1A1, DLGAP5, COL6A3, CHST15, IL2RG, LAMP2, RHOF, CDKN1A, CCNB2, PLK1, UBE2L6, GNAQ, RAI14, ECM1, IFITM3, PAPSS2, PSMB8, ACSL1, LAMP3, AGT, TPM2, YPEL5, MYOF,
IGFBP2, PDE4B, DHRS3, SYNM, WWTR1, RRBP1, SULT1A1, IFITM2, MT1HL1, NPAS2, FLRT3, STOM, VPREB1, ADA, CEP55, NACC2, AQP3, SLC4A4, JAK1, CENPF, PLCB1, SPP1, GNS, SAT1, COL4A5,
PDCD4, KYNU, TM4SF1, UCHL1, TFAP2C, MYBL1, COL1A2, TTC3, TM4SF4, ACSL3, CSRP1, COL5A2, HGD, F2R, KCNE4, ALOX15B, MGLL, ETHE1, APOBEC3B, IGFBP6, EFNA1, ISG15, CTSV, SERPINA3, TOP2A,
ANXA9, CRTAP, NCAPD2, GM2A, AOC1, NEK2, MREG, UBE2C, AHNAK2, CLIP2, PRKACB, NNMT, KIF23, HOPX, NQO1, JCHAIN, LEF1, GPRC5B, TFPI2, CXCL5

Down-regulated or lower (246):
NUP58, XPO7, SERBP1, ZNF395, SRRT, MRTO4, DACT1, PKIA, MRPS28, TSPYL5, PPARG, METTL17, NFYC, DDX39A, FAM13A, TFAM, PID1, CCP110, ASNS, NFKB1, RAP2A, TRIT1, HSPA6, CCDC59, NAA15,
EIF1B, TAF5, CDCA4, RGS2, SRM, SRSF11, PPRC1, PDP1, PTBP2, WDR74, CXCL10, ZBTB35, KCTD12, NUP107, F13A1, SMG8, FEN1, GADD45G, SCML1, BCAS2, PUF60, CD8A, SRSF10, CHD1, SRSF1,
FABP4, RSBN1, NGDN, SMURF2, WFDC2, AXL, BRD2, NOP16, ICMT, GSTA1, GOLGA8A, COMP, ZFHX4, NOL11, C2CD5, PSMA3, SREK1, DCLK1, PARK7, RNF138, PPIF, SRSF7, PLXNC1, TTC4, ALDH1A2,
NPTX2, LGR5, RCHY1, ZNF22, CDC42, CD36, BTBD3, ADRA2A, ICE1, UBE2E3, EGR3, SRSF4, RCL1, BEX1, TCN1, PNKP, PEG3, RUFY3, CAPN2, ADH1B, TOMM40, TARDBP, TSC22D2, FOXJ3, HSPA14,
PWP1, OXR1, UTP11, TAF9, CLGN, NAA16, U2AF1, PLIN1, PRRC1, CXCL12, DIMT1, AGO3, HNRNPD, ARL4A, ALCAM, TOGARAM1, MELK, COPS3, RLF, CCT2, TOX3, RBPJ, RRAS2, SERPING1, RXYLT1,
ADIRF, SFRP4, TRIM13, NCAM1, SLIT2, DNAJA3, NOC3L, LRRC40, CILP, ZBTB18, GPRASP1, ANKRD10, WDR3, RRS1, TRA2B, GPHN, TSLIG3A, NVL, FUT8, DPH2, SPRY1, RGS16, ZW10, VCPKMT, RNPS1,
MAK16, SUPV3L1, FBXO28, CYB5A, EIF1AX, SIRT1, GULP1, HNRNPH1, CHERP, USP1, SRRM1, ZDHHC6, EXOSC10, PRPS2, SERPINF1, EGR1, BTG3, CCNE2, S100A2, MARCKS, THAP12, PEA15, NDRG2, ZFPM2, SLBP,
EZH2, C6, DAZAP1, FLRT2, TRMT13, ZNF410, THUMPD2, TAF1D, CCL19, OTUD4, EFNB2, NUDC, RRP15, EIF5, ISOC1, CHORDC1, ZNF232, FBL, TMPO, SLC16A7, PLAAT3, RPA3, NKX3-1, U2AF2, POLE2,
MTHFD1, MRPL39, CTSO, SPRY2, CD200, YTHDC2, CXCL9, MAGOH, DHX15, RNASE1, ING3, AMIGO2, MRM3, CRISP3, AP5M1, DLK1, EIF3B, CNN3, SPON1, TRMT112, CX3CR1, SLC20A1, RAI2, UAP1, FAF1,
RPF1, IGF1, TMX1, PTBP1, MRPL20, ANXA5, KRAS, NDUFAF4, HSPA1A, FGL2, SPEN, ZC2HC1A, SMAD7, CDC45, RADX, MAGEA3, NUP153, RARRES2, MTPAP, MYC, G0S2

Set: CDC7
